Organism: Homo sapiens
Source: BioGRID ORCS
Library: GECKO (CRISPRn, knockout, Cas9)
Format: Pool, positive selection
Genes scored: 243
Analysis: RIGER
Study: Tian M (2023), PMID 36584827

Hits (243):
CACNA1G, ABCB9, RTN3, UGT1A9, SFI1, AIF1L, SLC16A4, LGALS12, BANP, TP53, MBNL1, PCDHGA12, CACNA1C, ESR2, VAMP1, MMP3, HSDL1, ERBIN, ANKRD6, TOPORS, KNG1, RABL6, CACNA1D, ZNF764, RNF145,
RIBC1, TTC39A, SLC50A1, ZPLD1, NIPAL4, PDE9A, GGA3, PLP1, STAU1, NR4A3, SEZ6L2, RBFOX1, HPGD, HYAL3, GNE, ATG12, CAMK2B, METTL26, PDHB, AFF3, EIF2B4, COL25A1, ECE1, PSMA5, CD34,
PMS1, NTHL1, CLEC3A, ADCYAP1R1, OPRM1, OLAH, PRC1, MICALL2, CMPK2, BUB3, WDR47, STOML1, SWT1, NUDT7, LAMA3, IGFL2, CCNA1, EML1, FSHR, PEBP1, PATZ1, MIER1, DEF8, INO80C, ELAPOR2,
TMEM161A, AOPEP, MEGF9, ZNF438, MCF2, TRPC3, ST3GAL3, SYN1, SEC24B, ZMYND11, DNAJA4, TK1, POGZ, TRAPPC2L, BRDT, SEC61A2, HBS1L, ARHGEF9, NRG1, CCDC14, GCOM1, ILDR2, CCT7, MOB4, CYP51A1,
IFNLR1, GPR19, KIF17, PABIR3, GPC3, LRRC20, TMEM25, CUL4B, NTRK2, APPBP2, DMKN, KDM5C, SPMIP8, LRRC15, SLC9C1, ABL2, PPM1E, TERB2, MED24, SETD9, MSH5, IL12RB2, PPP6R3, HLA-DMA, SLC4A10,
GRIN1, EPHA5, SLC71A1, SLC38A10, NCOR1, MYBPC1, CIMIP4, NIT1, ASCL4, SHC1, C5orf63, PTPN14, CCPG1, CD58, FILIP1L, PARD3, TPO, OR51T1, FAT2, BCOR, DDC, PCBP2, PTPRD, ETAA1, PTPRF,
CREB3L2, PML, RXYLT1, PVRIG, AMHR2, RORA, ATP2C1, FXYD3, CD6, IL5RA, DDX3Y, 45175, BMP3, SLCO5A1, APTX, B4GALNT2, FLII, SLC12A1, MS4A13, RALGAPA1, CLEC17A, PDHA1, EWSR1, C21orf91, TSNAX,
LDLR, ZNF410, SLC18A1, RSPH4A, CA1, FGFR1, ZDHHC14, HIRA, ZNF660, SLC5A6, JMJD7-PLA2G4B, NPPA, PHPT1, APOM, CSN1S1, DHODH, BLOC1S1, MRPS28, CEP120, ASB4, THAP5, SAMD8, CCDC85A, TRIM6, PHF8,
C3orf18, AP3S2, DMXL2, CYP3A43, CCHCR1, PDE8B, ERI3, COL4A5, ATP2A3, ZNF200, MRPL43, ONECUT1, ABCA1, FAS, DNAJC30, FSTL5, RAPGEF6, EPSTI1, KREMEN1, TMIGD2, ATP5F1A, KLRC4, LY75-CD302, EPN1, OR51G2,
CFAP44, CENPK, HCAR2, TMEM243, EIF4H, KIF16B, LAMTOR5, THAP6, OR6C75, QKI, SCARA3, ATP6V1E1, YBX2, SPRY2, C5orf47, NPEPL1, RNASE9, SLA2

Screen: Increased drug resistance in A-549, 4-Nitroquinoline N-oxide (NQO) 2.0 µM
KO of the hit gene results in increased resistance to NQO
Cells: A-549 (Lung Cancer Cell Line)
Setup: Drug Exposure, 10 Days, 4-Nitroquinoline N-oxide (NQO) 2.0 µM
Phenotype: response to chemicals
